DAXX
Homo sapiens, Harmonizome dataset CM4AI KOLF21J CRISPRi Gene Perturbation Atlas

death-domain associated protein. This gene encodes a multifunctional protein that resides in multiple locations in the nucleus and in the cytoplasm. It interacts with a wide variety of proteins, such as apoptosis antigen Fas, centromere protein C, and transcription factor erythroblastosis virus E26 oncogene homolog 1. In the nucleus, the encoded protein functions as a potent transcription repressor that binds to sumoylated transcription factors. Its repression can be relieved by the sequestration of this protein into promyelocytic leukemia nuclear bodies or nucleoli. This protein also associates with centromeres in G2 phase. In the cytoplasm, the encoded protein may function to regulate apoptosis. The subcellular localization and function of this protein are modulated by post-translational modifications, including sumoylation, phosphorylation and polyubiquitination. Alternative splicing results in multiple transcript variants. [provided by RefSeq, Nov 2008] (NCBI Entrez Gene Database, 1616)

Set type: gene perturbation
Association: gene-gene perturbation associations by differential expression of gene A following perturbation of gene B
Measurement: gene expression by RNA-seq

Increased expression (216):
GJA4, NOD2, ERVK3-1, IL5RA, DUSP10, PROB1, WT1, SLC22A13, CSMD3, ADAM33, PRL, UPB1, ATXN7L2, HRH1, ELF4, LRRD1, HTR6, CHADL, DNAJC5G, CHRND, PRELP, PDIA2, OR2A42, MANSC4, LILRB3,
CHGB, DLX4, ADAT3, S100A1, PNOC, SLC37A2, CHD5, CPLX3, TMC3, OVCH2, ETV2, KHDC3L, CHCHD1, ASB12, ALPK2, ARHGEF15, THRSP, TRPV3, CYP4F12, RGL4, ABCG5, NOTUM, PTGER3, ITIH2, PIGZ,
SPMIP11, C3AR1, HPSE, MYH3, SPI1, FIMP1, FMO2, PDF, MYZAP, SRPK3, RASD2, MAB21L4, CHCT1, SPMIP9, DRC5, DUSP13B, CCDC194, GNG5B, SMIM31, TUBB8B, UBE2L5, CFAP107, CFAP206, ZNF441, LEKR1,
CLEC6A, PRRT4, BMI1, SCRT2, SIM2, COL6A6, CCR6, ERVFRD-1, CLDN5, VIT, TMEM229A, SPDYE17, CDKN2A, C4orf50, SYT15, CNTN3, ASIC1, PLEK2, FGFBP1, ABHD15, PLB1, NFATC3, OVOL1, DDX43, APOH,
SLC7A9, ZSCAN10, HPX, SPINK9, CD52, TAF7L, DRD3, C2CD4B, C2CD4A, PCDHGA7, DCLK3, CYSLTR1, PCDHGB5, PCDHGB2, EBF4, TMEM132D, KCNK3, EFCAB9, CCDC171, BTNL8, PABPC4L, CLRN1, MUC16, KISS1, CERK,
ORM1, MYADML2, INSL6, KCNA3, LAMB3, CCNA1, LRRN4, CXorf58, TTC22, LRRC28, AKR7A3, PLCD4, CER1, P2RX1, FBXO40, ZFP92, KLK3, FGR, SLC4A1, ZNF750, AGAP2, CTSS, GSDMA, SCN3B, PRAP1,
SLC8A3, MST1R, ASAH2, TMEM86B, C5orf46, CYP2C19, HIC1, GRAP2, KCNH3, TGM5, VPS37D, AHSG, GPR171, MEIOB, AOC1, EIF3CL, ZNF641, DEFB134, TGM1, DES, ABHD17B, SLC10A4, CMTM5, DMTN, OR13A1,
LEP, MIXL1, BTBD19, PTGDR, ANKRD33, ENDOD1, FUT5, MMRN2, CSNK2A2, PCSK5, PABPN1, NACAD, CATSPERG, DSC3, MPDZ, STAG1, CFAP251, POLR3G, MYO18A, GIP, MESP2, PIAS1, AGO4, SKI, RPTOR,
ALPK3, AKAP17A, RHOXF1, TTC7A, LAMC3, SLC9A7, CADM1, ARHGEF10, KATNB1, TIPIN, SDC1, MDM2, ZSWIM3, KLHL13, ZFPM2, WDR53

Decreased expression (100):
MYOCOS CC2D2A BAAT CA10 RPS6KA4 MOGAT1 NUDT19 CDKN1C RUMY4 NCCRP1 ATOH7 TMEM218 CHD6 OVCH1 ZNF878 CHRNB4 TP53INP2 MAST1 PGAP3 SPOCD1 SLC15A2 CCN3 EFNB1 FAM149B1 ACTL6B
KCND1 NOXA1 SAMD15 ADGRG1 AKR1E2 NUBP1 BBS5 SCRG1 ST8SIA3 SPDYE12 CYP2A13 ADAMTS15 GABBR2 MSRB1 PCMT1 BAG4 OMG SVIP MEIS2 LGALS3BP YAF2 TMEM102 IGFBP2 SPATA18 C11orf96
GPRIN2 KIF21A NPFFR1 PATL2 BAIAP2L2 MAPK14 CTF1 PPP1R37 C22orf23 A1CF CAMKK1 POLM LRRC38 PEX11A GEMIN8 ICAM1 GALNT9 MRM1 FOXO4 KIAA1191 KLRD1 TOR4A CPNE9 MESD TMEM127
TOM1L2 ENG HARS1 RNF111 KLC1 UBR5 PKN2 HDHD5 SPATA6 DDX18 TTC1 SMIM19 EIF1 EXD2 POLR1E KBTBD12 CCDC142 ATG9B RENBP ABCC6 ALDOC LPAR2 GCNT2 TERF1 IGSF3
